CRCGN014_HEPG2_3H:D24
Homo sapiens, Harmonizome dataset Carcinogenome Chemical Perturbation Carcinogenicity Signatures

propyl gallate 39.8 um perturbation at 3 h in HEPG2 (Carcinogenome)

Set type: small molecule perturbation
Association: gene-small molecule perturbation associations by differential expression of gene following small molecule perturbation
Measurement: gene expression by L1000 assay

Increased expression (42):
UBQLN2, KDM3A, ERO1A, MAP7, CIAO3, ABCC5, DDIT4, MSRA, AMDHD2, CXCL2, SKIC8, TXNRD1, KCNK1, PMM2, HERC6, TWF2, CHN1, BNIP3, RRS1, CEBPZ, PLSCR3, KIFBP, ZNF589, SNAP25, SPTAN1,
PACSIN3, HYOU1, NR1H2, SFTPB, BNIP3L, ABCB6, SLC33A1, MEST, IKBKE, TLR4, AP1M2, DDX10, FSTL3, TSC1, CDK5RAP2, TUBGCP5, NT5C

Decreased expression (31):
LDHD IARS2 CCNB2 GNAS PCNA SLC7A5 NRIP1 ST6GALNAC2 FGFR4 HEATR1 CCNH PECR CAB39 ZNF586 CSK TLCD3A TXNDC9 CHODL PSIP1 CETN3 PRR5L NFKBIA CDH6 MAP4K4 KCNA5
CCNB1 SLC35F2 SPAG4 PCMT1 RPL38 NXPE4
